# MCCC2

Organism: Homo sapiens
Source: Harmonizome dataset CM4AI KOLF21J CRISPRi Gene Perturbation Atlas
Set type: gene perturbation
Association: gene-gene perturbation associations by differential expression of gene A following perturbation of gene B
Measurement: gene expression by RNA-seq

methylcrotonoyl-CoA carboxylase 2 (beta). This gene encodes the small subunit of 3-methylcrotonyl-CoA carboxylase. This enzyme functions as a heterodimer and catalyzes the carboxylation of 3-methylcrotonyl-CoA to form 3-methylglutaconyl-CoA. Mutations in this gene are associated with 3-Methylcrotonylglycinuria, an autosomal recessive disorder of leucine catabolism. [provided by RefSeq, Jul 2008] (NCBI Entrez Gene Database, 64087)

Increased expression (207):
NXPH3, IL1R2, GSTA1, PRDM16, UBE2U, PLA2G4D, MIA, CLDN34, GRXCR1, BDKRB2, NTRK1, SLC35G5, CXCR2, BTNL2, FOSB, FCN3, AADACL2, POPDC2, OPALIN, ALX1, ARSH, SMIM41, TPPP3, CPLX3, PAX3,
TM4SF20, MBD3L3, HLA-DPA1, TRAF3IP3, ASGR2, OR6Y1, KCNU1, NMUR2, GNAT3, SLC25A41, OR10A4, TSHZ1, FABP12, MS4A14, C9orf152, COL15A1, TAS2R10, C3orf22, CA7, ITGA8, BMP5, PECAM1, GIMAP4, C19orf67, RSPO3,
MYO16, ASB10, FAM156B, HBA1, OR1A1, GATA5, ARL14EPL, UGT2B7, FOXC1, LOC124906892, RDH8, ASB4, OR1C1, KRT80, RD3, CLDN16, OTOS, FAM237B, DYNLT4, MEIOSIN, DNAAF6, TBC1D3I, SLC22A8, DLK2, DNASE1L2,
OR52A5, ZNF208, ZSCAN5B, ANXA13, SLC6A4, SELPLG, RNF17, SBK3, MS4A6E, TLR8, SLC45A2, PRRT4, GSC, GLIPR1L2, PCK1, ACE2, SPEGNB, EGR2, PSG3, CDH26, ZNF703, NIM1K, SERPINB2, MEIS1, A3GALT2,
KRT3, SLC4A1, PCDHGB4, MORC1, TBPL2, CPN2, C5AR2, LHX5, F13B, TAS2R50, C8orf89, CLEC9A, COL17A1, DHH, ALOXE3, CYS1, GDPD4, DLX2, ERCC1, CPA4, CD5L, OTOP2, ZIM2, PRTN3, MAEL,
SLITRK1, CYP2C19, CLCNKA, CCNO, PADI1, HEPACAM, ERAP2, OR5A1, TAS2R46, GCNT2, SLC17A3, DSPP, TMEM52B, GALNT15, FGF9, SLC10A5, ROM1, BOLA2, FUT6, LAMB3, SLC38A11, KCNJ15, CLCA4, CHST5, DKK1,
C1orf87, LOXL4, RSPH14, PLEKHG4, ZIC5, FAM162B, TPK1, ANO10, ARL4C, CRYM, SELENOK, GOLGA4, TP53TG5, MASP2, ENDOG, PGAP2, METTL26, KDM4D, ANO9, WAC, RABL2A, TENT5B, CHCHD3, SLC6A2, CBX4,
TASP1, BDH1, ZDHHC4, ZNF747, SP2, MANF, H1-6, TMEM184A, EPB41, FAM107B, ERCC3, RTBDN, EPOP, HYKK, DYNC1H1, NECAP2, KAT14, LIN7B, DCAF5, AGO1, RNF212, KDM7A, VAMP3, DNAH12, FER1L6,
MAPKAP1, BACH2, USP9X, ZNF773, VPS13A, MBNL3, MYG1

Decreased expression (105):
- MLIP (muscular LMNA interacting protein)
- SPATA16 (spermatogenesis associated 16)
- LHX6 (LIM homeobox 6)
- TMEM213 (transmembrane protein 213)
- CSAG3 (CSAG family member 3)
- NUTM2F (NUT family member 2F)
- FGF20 (fibroblast growth factor 20)
- TNFRSF13B (TNF receptor superfamily member 13B)
- AGTR1 (angiotensin II receptor type 1)
- FAM153A (family with sequence similarity 153 member A)
- DES (desmin)
- CCDC17 (coiled-coil domain containing 17)
- PTGER3 (prostaglandin E receptor 3)
- PRICKLE4 (prickle planar cell polarity protein 4)
- FOXA2 (forkhead box A2)
- ADAMTSL2 (ADAMTS like 2)
- MEIG1 (meiosis/spermiogenesis associated 1)
- NPC1L1 (NPC1 like intracellular cholesterol transporter 1)
- NELFA (negative elongation factor complex member A)
- LYVE1 (lymphatic vessel endothelial hyaluronan receptor 1)
- SPDYE2B (speedy/RINGO cell cycle regulator family member E2B)
- IL5RA (interleukin 5 receptor subunit alpha)
- LAMP3 (lysosome associated membrane protein 3)
- CALCA (calcitonin related polypeptide alpha)
- UBXN1 (UBX domain protein 1)
- SCN7A (sodium voltage-gated channel alpha subunit 7)
- RIPPLY3 (ripply transcriptional repressor 3)
- MINDY4B (MINDY family member 4B)
- KLK5 (kallikrein related peptidase 5)
- CD68 (CD68 molecule)
- CATIP (ciliogenesis associated TTC17 interacting protein)
- GREP1 (glycine rich extracellular protein 1)
- LHX2 (LIM homeobox 2)
- CCNI2 (cyclin I family member 2)
- FBXO39 (F-box protein 39)
- HNF1B (HNF1 homeobox B)
- CDHR4 (cadherin related family member 4)
- GPR12 (G protein-coupled receptor 12)
- FRK (fyn related Src family tyrosine kinase)
- RTL5 (retrotransposon Gag like 5)
- GADD45B (growth arrest and DNA damage inducible beta)
- IGSF8 (immunoglobulin superfamily member 8)
- PRPF4 (pre-mRNA splicing tri-snRNP complex factor PRPF4)
- TMT1A (thiol methyltransferase 1A)
- RPL39 (ribosomal protein L39)
- GDPD1 (glycerophosphodiester phosphodiesterase domain containing 1)
- NTHL1 (nth like DNA glycosylase 1)
- ASMT (acetylserotonin O-methyltransferase)
- LOC124904542 (uncharacterized LOC124904542)
- SCAMP4 (secretory carrier membrane protein 4)
- FLII (FLII actin remodeling protein)
- COA6 (cytochrome c oxidase assembly factor 6)
- MYZAP (myocardial zonula adherens protein)
- EAPP (E2F associated phosphoprotein)
- PPIA (peptidylprolyl isomerase A)
- TMEM240 (transmembrane protein 240)
- NEFM (neurofilament medium chain)
- SORBS2 (sorbin and SH3 domain containing 2)
- A1BG (alpha-1-B glycoprotein)
- CHCHD5 (coiled-coil-helix-coiled-coil-helix domain containing 5)
- TMEM68 (transmembrane protein 68)
- RUNDC3A (RUN domain containing 3A)
- PCP4L1 (Purkinje cell protein 4 like 1)
- RAC2 (Rac family small GTPase 2)
- CPE (carboxypeptidase E)
- RPS23 (ribosomal protein S23)
- ID1 (inhibitor of DNA binding 1)
- NLRC5 (NLR family CARD domain containing 5)
- ZNF724 (zinc finger protein 724)
- ARNT (aryl hydrocarbon receptor nuclear translocator)
- SNRNP40 (small nuclear ribonucleoprotein U5 subunit 40)
- OR2AG2 (olfactory receptor family 2 subfamily AG member 2)
- FBLN7 (fibulin 7)
- BATF2 (basic leucine zipper ATF-like transcription factor 2)
- MC1R (melanocortin 1 receptor)
- PWP1 (PWP1 homolog, endonuclein)
- PSMD12 (proteasome 26S subunit, non-ATPase 12)
- LGI2 (leucine rich repeat LGI family member 2)
- AKIRIN1 (akirin 1)
- PRXL2C (peroxiredoxin like 2C)
- MCCC2 (methylcrotonyl-CoA carboxylase subunit 2)
- RUNX1T1 (RUNX1 partner transcriptional co-repressor 1)
- SLC14A2 (solute carrier family 14 member 2)
- C4orf50 (chromosome 4 open reading frame 50)
- TRIM45 (tripartite motif containing 45)
- EYA1 (EYA transcriptional coactivator and phosphatase 1)
- ZFAT (zinc finger and AT-hook domain containing)
- KCTD17 (potassium channel tetramerization domain containing 17)
- HIP1 (huntingtin interacting protein 1)
- CNTNAP2 (contactin associated protein 2)
- NOP53 (NOP53 ribosome biogenesis factor)
- MTOR (mechanistic target of rapamycin kinase)
- DDRGK1 (DDRGK domain containing 1)
- FSTL3 (follistatin like 3)
- TPRA1 (transmembrane protein adipocyte associated 1)
- CHURC1 (churchill domain containing 1)
- SCGB3A2 (secretoglobin family 3A member 2)
- PAN2 (poly(A) specific ribonuclease subunit PAN2)
- SPART (spartin)
- NCAM2 (neural cell adhesion molecule 2)
- LINC02983 (long independently transcribed non-coding RNA 2983)
- KCNB2 (potassium voltage-gated channel subfamily B member 2)
- GRPR (gastrin releasing peptide receptor)
- WDR7 (WD repeat domain 7)
- SLC33A2 (solute carrier family 33 member 2)
